# Ectoderm Specification H1 Embryonic GSE66506 1

Organism: Homo sapiens
Source: Enrichr library RNAseq Automatic GEO Signatures Human
Set type: genes differentially expressed between conditions of a GEO RNA-seq study

Up-regulated or higher (250):
ABCB10P4, ACSL1, ACTA2, ACVR2A, ADAM28, ADAMTS18, ADAMTS6, ADRA2A, AFF3, ALX1, AMOT, ANXA3, ANXA8, ANXA8L1, ARAP2, ARHGAP21, ARHGAP29, ARHGAP31, ARL4C, ARPIN, ARSD, ATP1B1, AUTS2, BARX2, BEND7,
BHLHE40, BMAL1, BNC1, C5, C5orf46, CA3, CADM1, CAMK2A, CAPN2, CAPN6, CAST, CAV1, CAV2, CDH10, CDON, CHMP3, CHN2, CHRM2, COL11A2, COL12A1, CPE, CRABP2, CSRP1, CTHRC1, CTTNBP2,
CXCL12, CYP24A1, CYTH1, DCHS2, DCN, DCX, DHFR, DRC11, EDNRA, EFNA1, EFNB2, EGFR, ELF4, ELMOD1, EMP2, ENPEP, EPB41L3, EYA1, FBXL21P, FERMT1, FOLH1B, FOSL2, FREM2, FRMD6, FZD6,
GABRP, GALNT10, GAS1, GDF6, GFRA1, GPR161, GPR37, GPR87, GREB1L, GRHL2, GSDME, HACD2, HEY1, HGSNAT, HMGA2, HNMT, HOXC4, HOXD4, HTR1E, IGFBP3, IGFBP5, INPP4B, IRF6, ITGB6, ITPRID2,
KANK1, KCNJ15, KCNJ2, KCNMA1, KCTD1, KIAA1217, KIAA1549L, KIAA1755, KIFAP3, KLF6, KLK6, LAYN, LIMCH1, LMX1A, LMX1B, LPCAT2, LPL, LRATD2, LRRN4, MACIR, MEGF9, MEIS1, MET, METTL24, MFSD6,
MTMR11, MXRA5, MYO5B, NALCN, NCALD, NCF2, NCOA5, NDNF, NDST1, NDST3, NET1, NEUROD1, NEUROD4, NEUROG1, NFATC2, NFIL3, NOX4, NR2F1, NR2F2, NXPH2, ODAPH, PAEP, PALLD, PALM2AKAP2, PAPPA2,
PAX3, PCSK5, PDE1B, PDE3A, PDE4D, PDGFC, PFN2, PIK3C2G, PIK3R1, PKNOX2, PLA2R1, PLAC8, PLD5, PLEKHA7, PLEKHG1, PLP1, PLSCR5, PMEPA1, POPDC2, POU4F1, PPFIBP1, PRDM12, PRKCH, PRR15, PTGES,
PTN, RAB3IP, RAB9A, RANBP17, RASGRF2, RIMS2, ROR1, RUNX1, RYR3, SCD5, SCRG1, SERTAD4, SESN3, SFRP1, SH2D4A, SH3KBP1, SLC1A3, SLC23A2, SLC27A6, SLC35F2, SLC38A1, SLC4A4, SLC6A2, SLC7A1, SLITRK6,
SMYD2, SORT1, SOX10, STARD13, SULF1, SYNPO2, TACSTD2, TANC2, TCIM, TENM2, TENM3, TES, TEX2, TFAP2A, TFAP2B, TGFBI, TGM2, THBS1, THRB, THSD4, TIAM2, TMCC3, TMEM106C, TMEM178A, TMEM40,
TMT1A, TMTC2, TNC, TNFAIP8, TNFSF15, TP63, TPM1, TRIL, TRIM55, TSHZ2, UBL3, UNC5C, VGLL1, VGLL3, VIT, VTCN1, WLS, WNT7B, WNT9B, WWTR1, XKR4, ZC3H12C, ZFHX3, ZNF521, ZNF704

Down-regulated or lower (250):
CTSE, GNRH2, CADPS, RNF125, SLITRK2, TRDN, ATXN3, MT1H, TMPRSS11E, MYL3, SHISA6, CRIPTO, HMOX1, COCH, NANOG, APOB, APOA2, VSNL1, CLDN10, FRZB, PAK1, GJA4, GABRB3, NPC1L1, LAMC3,
CLDN19, GRID2, APOA4, C13orf42, UNC5B, CRYBG1, SPATA13, LRP8, CASP10, INMT, SLC7A3, CYP26A1, GLDC, RBPMS2, EOMES, SELE, CGNL1, ARHGAP24, SORL1, IHH, FOXA3, MT1X, FUT3, GDF15, FOXA2,
MYH2, PPP1R3B, NQO2, IGFBP6, TESPA1, TRIM71, SP5, PTPRG, CD177, ACOX2, B3GNT7, CXCR4, TNFRSF11A, FAM184A, TRPA1, NALF2, SEPHS1, CA4, CST1, S100A14, PIM2, GATA2, LARP7, DPPA3, PARM1,
SOAT2, RAB17, CCDC141, DKK4, SEMA6A, POU5F1, ALDH1A3, HNF4A, PCDH10, ADAMTS16, TMEM38A, TUNAR, PLAAT5, GFPT2, GJA5, FBLN2, GPX2, NMU, MUC3A, PIK3R5, TMPRSS2, ELMO1, FGF17, DUSP5, ADCY8,
LL22NC03-24A12.9, HTR7, DCLK1, IFIT2, PIM1, SLC5A9, ASGR2, SSTR2, SCNN1A, BNIP3, SLC39A5, POLR3G, SLC44A4, NPTXR, USP44, ONECUT2, OSBPL10, GATM, LCN15, FGF13, ACE2, FZD4, ADGRD1, APOC1, F10,
SACK1F, ARL4D, MIR9-1HG, HLA-DPB2, FAM124B, CRYAB, PPFIBP2, FOXJ1, DGKK, HP, RPL39L, VWA3B, BBS9, DIO3, APLN, ASRGL1, EVX1, NANOGP8, PPM1B, VTN, AASS, PODN, CNNM2, DPP4, ABHD12B,
NTS, LRRC32, RP11-167N24.3, SERPINB9, KEL, SLC39A4, BGN, ENPP1, ADM2, XRCC6P1, ZIC3, SLC25A18, TTR, HHLA1, ACE, MAL2, GRPR, LGALS12, JARID2, SERPINA1, CST2, LHX1, CFAP95, APOA1, CLDN11,
HLA-DOA, UNC93A, HAS3, KLHDC7A, FAM43A, MDN1, IFITM1, GAL, MAGEB17, CKB, VENTX, ARSL, ZNF204P, ITPRID1, FOXQ1, FGFR4, MYL4, ECM1, MTTP, ONECUT1, GATA4, CST4, FOSL1, ITLN2, MNX1,
TNS4, SCGB3A2, DPPA2, TRABD2B, F2, EDA, AFP, TPTEP1, CACNA1E, HCN1, ETV4, TRIM4, SLC6A17, CALB1, DNAJC22, LRAT, PGM1, CTD-2311M21.2, ADCY2, NFATC1, CKMT1A, KCND2, NODAL, ZNF398, DPPA4,
STEAP2, RCBTB2, APELA, BEND4, CPT1A, TLE2, KLKB1, SPRY4, CCKBR, DAB1, GPR176, SLC7A8, DIO2, SYT6, GLS2, RP11-240B13.2, LOC102724560, B3GALT5, IQGAP2, GDF3, KCNV1, LRRK1, TFF1, STC1, VIL1

Study: GSE66506
